Silenced gene: ZER1
Species: Homo sapiens
Database: CM4AI KOLF21J CRISPRi Gene Perturbation Atlas, Harmonizome

Up-regulated genes (226):
CNPY3, HES5, GABRR3, TEX48, PDF, PCDHB1, C5orf58, CD160, FAM135B, NGF, CPSF6, VTCN1, TEX26, GZMM, SFTPB, GP2, DRC10, NCF1, BCAM, C5orf46, CYP2U1, DRC1, CA8, MYF5, CFHR3,
AHRR, CD8A, ZMYND15, EGFL6, MTMR11, CEACAM8, PIEZO1, UPK3BL2, GRIN1, USP26, TMEM33, RFPL2, LPA, DIPK1C, CENPW, POLK, TCN1, VCX3A, ANGPTL7, GYS2, CTF1, CX3CL1, DGKI, RNF111, ADAM12,
ERVFRD-1, NME5, TPTE, DNASE1L3, DUXB, COPZ2, CATSPERZ, SCN2B, KRT80, TAS2R46, DDHD1, COXFA4L3, CPSF4L, NWD2, DMRT3, SLC17A8, NVL, SLC28A2, HRH4, YIPF7, NDUFB2, CHCT1, GOLGA8S, RPA4, EIF2B3,
YES1, HRCT1, P2RX6, CXCR4, CCL28, GJA10, GMNC, ENTPD8, PHOSPHO1, GFI1B, CIST1, PCDHB10, FAM216B, SRPK3, TGM1, ACTR3C, TBC1D10C, ART1, GPR55, FAABTP, BSND, ZNF792, HEATR5B, KCNH4, GUCY2D,
CYYR1, CCDC88A, S100B, NCR3, MLN, CYP2F1, IL31RA, POFUT3, VMO1, PSCA, GJD2, PAGE4, SCN10A, TNFRSF6B, PCDHB13, SLC68A1, ELOVL3, CCL24, IRX1, DDX43, ZNF738, DAZAP2, KCNC2, RSAD2, MAG,
KLHL13, CLDN23, RXFP1, NSG2, NPY2R, SERPINB2, GLRA3, SMIM38, RP1, CIITA, SLC6A4, KLRK1, FCN3, PRSS33, SLC38A3, KCNE4, TUBB8, AANAT, MYL10, TPPP2, GPR150, BTG4, B4GALNT1, PRSS36, SMIM35,
NBPF10, FBXL18, GPATCH8, PLD1, PLEKHG7, P2RX1, SIMC1, MARCHF10, VAX2, NAE1, CHRNA10, MSMO1, SMIM31, SPHK1, FGR, PCDHB15, CPA2, SCGB1A1, C9orf152, ADAD2, IL15RA, GPRC5A, WIF1, PATE1, GSTT2,
IFNE, HAPLN2, OIT3, ATP2B3, SPINK14, IRAG2, ZNF534, CXCL1, ZNF716, KCTD19, XAGE2, KISS1, DNAJB1, SEC24D, LANCL3, KIFAP3, ACE2, CSNK2A3, GALNT5, CPA4, TAFA3, TMEM176A, MUC20, SPATA31E1, PNLIPRP1,
LUC7L, OLIG1, OR2T8, IL12A, ALOX15B, NFATC2IP, LRRC43, GGT5, FAM76A, CLEC20A, GOLIM4, C8G, ST8SIA6, TMPRSS15, H1-6, SPINK13, GDF7, ELOA2, SPMAP1, ARID3B, ACTL10, MRC1, PRODH2, AGMAT, CCDC17,
DNAJC12
